# Mouse hippocampus 3 months vs 18 months GSE29075 aging:274

Organism: Mus musculus
Source: Enrichr library Aging Perturbations from GEO
Set type: genes differentially expressed between older and younger samples
Resource: http://www.ncbi.nlm.nih.gov/geo/

Up-regulated or higher (316):
Mt2, Sgk1, Mertk, Hjurp, Vasn, Brms1, Endod1, Lcn2, Tnk2, Adipor2, Gstm1, Cpeb1, Vim, Dynlt3, Prr7, Idh2, Syt1, Fam131b, Samd9l, Fkbp5, Alox12b, Lrrc8a, Pip5k1a, Smpdl3b, Jdp2,
Frem3, Il33, Ldb1, Ly6c1, Megf9, Carhsp1, Zfp189, Clk1, Phactr4, Mtmr12, Laptm5, Atp10a, Akap8, Ramp2, Tac2, Gpr88, mt-Nd4l, Prr33, Itpk1, Rcan2, Scamp2, Sspn, Fubp3, Klf9, Otud7b,
Dyrk3, Zfas1, H2-T5, S100a8, Adcy9, Tmem200b, Tppp3, Fcgr3, Naip3l1, Slc38a2, C4a, Kcnq1ot1, Necab2, Zic1, Pdp1, Gm7609, Lrrc8d, Gpc1, Arsg, Hif3a, Lmna, Spsb1, Actn1, Lyz1, Abca8a,
Fstl4, Cd74, A930026I22Rik, Klhl40, Zbtb22, Cdkn1a, Ankrd13a, Snhg12, Taf15, Serpina1d, Col6a1, H2-T23, Podxl, Neu2, Bok, 9430064K01Rik, Lyz2, Ppp1r1b, Map7, Tnks2, H2-K1, Appl2, Serpina1b, L3mbtl2, Surf4,
Pnpla2, Cenpb, S100a6, Ccdc3, Mettl24, Gfap, Acer2, 6720477C19Rik, C1qc, Tfcp2l1, Ppp4r3b, Fam171a1, Cd6, Bhlhe40, Retsat, Ddc, Xdh, H2-Q5, Csf1, Errfi1, Gm10010, Srpk3, Sox10, Agmat, Sult1a1,
Retreg1, Tatdn2, Snph, Jmjd6, Etnppl, Mobp, Tbc1d22a, Setd1b, Ifi27, Igfbp6, Hapln2, Spp1, Casp1, Crybg2, Ly6a, Chst1, Kcnma1, Dedd2, Rilpl1, Tsc22d3, Pip4k2c, Hbb-bs, Nsfl1c, Pmp22, Erc2,
Rnase4, Irgm2, Cpm, Cirbp, Zfp1, Rem2, Hhatl, Fnip1, mt-Co2, Eif2ak2, Bcas1, Irf2, Tbk1, Ifit3, Cpne9, Prkcd, Hbb-bt, Stat3, Trf, C3, Slc48a1, Aldh6a1, Nod1, Rapgef3, Rasd2,
Plin4, Pdk4, Pip4k2a, Siah1a, Aebp1, Zxda, Mt1, Rin2, Atp1a1, Depp1, Nop53, Dbp, Lrg1, B2m, Txnip, Vwf, Id4, Pisd-ps1, H2-Ea, Gpr151, Bcl7a, H2-Q8, Arrdc4, Socs2, Ramac,
Nfkbia, Rps25, Csnk2a2, Sun2, Nhlrc2, Psmb8, Selenop, Ahnak, Golm1, Ptgds, Col16a1, Mns1, H2-D1, Neurod2, Amigo2, Cx3cr1, Plekhb1, Scd1, Nkx6-2, Neat1, Rhou, Nr1d2, Dlk1, Mgp, Otulin,
Drd1, Ier3, Pdyn, D4Ertd681e, Rab40c, Fam76b, Mfsd2a, S100a9, Nptx1, Spock3, Zfp263, Nanos2, Nppa, Lzts2, Apoe, Timm29, Smarcd2, Stk32c, 6430548M08Rik, Gatad2b, Atp6v1a, C1qb, Ntn5, Tmem63a, Hs3st3a1,
H2-Q6, Ifitm3, Rhpn2, Ccn2, Ephx1, Rapgef4, Mboat1, Mier3, Per2, Arpc2, Spink10, Zfyve21, Fam107a, C4b, Ildr2, Klhl21, Plin3, Anln, Rprm, Msantd3, F830005D05Rik, Sfpq, Ndrg1, Niban2, Srr,
2900060B14Rik, Ido1, Nostrin, Eno1b, Pdlim1, C030009J22Rik, Enpp4, Sap30, Cyp27a1, Ciart, Anxa5, Fam171b, Adgrl4, Wnk2, Tnnt1, Snx11, Olfml2b, Per1, Slc7a14, Ergic1, C1qa, Krt9, Rian, Lpar1, Eci2,
Gng8, Rgs9, Slc2a1, Ctss, Penk, Pcdhb7, Bbs5, Tshz1, Ccl17, Syt13, Anxa3, 2210419D22Rik, Hspa2, Camta2, Dusp5, Rsph3a

Down-regulated or lower (284):
Fcrl2 Ldb2 Ncan H2ac7 Fgd1 Kcna2 Amn Cdhr1 Folr1 Calb2 Tshz2 Taf10 Fezf2 Slc7a10 Pik3r3 Cyp51 Msc Cox20 Mia Ca12 Dcbld1 Crhbp Nrep Dnlz Tmsb10
Coprs Gadd45g Slc35f1 Abhd12 Cyp7b1 Cenpv 1110059G02Rik Nicol1 Ddit4l Rgcc Gamt Ccdc184 Cdk5 Fkbp4 Slc39a12 Cldn2 H2ac15 Arl4c H2ac19 Ppp4c Znhit1 Stip1 Ccl27a Slc46a1 Aqp1
Cckbr Gm5796 Sostdc1 Ly6e Pacrg 9130024F11Rik Marcks Tshz3 Gmpr Wfs1 Adgra3 Mrpl40 Egr2 H2bc7 Cox7a1 Abhd1 Brd9 Gpr17 Cdc16 Anapc2 Chordc1 Bbln Tmem254 Fxyd6 Rnd3
Tnfaip8 Tmem91 Fos Vwc2l Exd2 Prmt2 Prokr2 Baiap2l1 Kcne5 Resp18 Dcn Cog1 Vegfc Klk8 Pid1 F2r C030027H14Rik Emc6 2010320M18Rik H2ac18 Tufm Doc2b Tmem42 Rasl10a Lamp5
Npy Mmp15 Rpl13a C1ql2 Prss12 Pole4 A330102I10Rik Lmcd1 Tagln3 Rab26os Otx2 Eef1e1 BC030500 Cd83 Tfrc Tmem114 Fnbp1l Rnu6 Myl9 Gkn3 Josd2 Kcne2 Ttr Hebp1 Polr2l
Fubp1 H2bc6 Enho Fjx1 Grin3a Jpt1 C2cd4c Rnpep Bmper Pip5kl1 Slc4a2 Plppr4 Tst H2ac13 Rnd2 Myadm Lypd1 Chac1 Smpdl3a Slc35g2 Slc17a6 Cds1 Pals2 Sertm1 Wbp1
Pak3 H2ac22 Npas4 Igsf1 Svbp Ankrd13d Pcolce Glra2 Ipo4 Vsnl1 Cdh15 Mmp2 H3c6 Tspan2 Slc6a11 Coq9 Nat14 Lims2 Vat1l Igfbp5 Tox Tunar Coasy Tmem44 Snx16
Prph Ndufc1 Rbm4 Lypd6b Grp Tril Tmem169 Syngr3 Acot7 Lhfpl2 Cbln1 Wfdc2 Clic6 Gbx2 Slc7a3 Ppp1r3c Trp53inp2 Serpinf1 Slc31a1 Cfap45 Kcnc4 Slc29a4 Lamtor4 Cldn5 Bcs1l
Gpx8 C330006P03Rik H2ac20 Psd2 Gng4 Olfml3 Lxn H1f2 Col4a2 Stmn3 Lcat Rhbdl1 Tango2 Ugp2 H2ac10 Cox7b Vopp1 Bmal1 Dpysl3 Coa6 Myadml2 A830080H07Rik Dmac2l HIST1H2AP Ttc9b
Tmem198b Hacd3 Hapln1 Tsr3 Lin7b Loricrin Cntnap4 Lrrc24 Gap43 Pcyt2 Lrpap1 Opalin Kctd5 Septin11 Alkbh7 6430411K18Rik Slc38a5 Msx1 Cntn6 A730054J21Rik Nap1l5 Ccnd1 Asic1 Tmem35a Emp2
Tmem130 Lypd6 Tmem223 Zcchc12 Hspe1 Lasp1 B9d1 Ntsr2 Cbx8 Pantr1 Adra2a Magee2 Mpped1 Adcy8 Lbp Hmgcs2 Htr1a Hsd11b1 Chid1 Pigbos1 Xlr4a Ebf3 Ecrg4 H2ac12 Eef1akmt1
Acss1 Parm1 St8sia5 Mien1 Prkra Aard Dmac1 Mrpl12 Ubl4a

Study: GSE29075
